IHH
Homo sapiens, Harmonizome dataset LINCS L1000 CMAP CRISPR Knockout Consensus Signatures

indian hedgehog. This gene encodes a member of the hedgehog family of secreted signaling molecules. Hedgehog proteins are essential regulators of a variety of developmental processes including growth, patterning and morphogenesis. The encoded protein specifically plays a role in bone growth an differentiation. Mutations in this gene are the cause of brachydactyly type A1 which is characterized by shortening or malformation of the phalanges. Mutations in this gene are also the cause of acrocapitofemoral dysplasia. [provided by RefSeq, Feb 2010] (NCBI Entrez Gene Database, 3549)

Link: https://ncbi.nlm.nih.gov/gene/3549
Set type: gene perturbation
Association: gene-gene associations by differential expression of gene A following perturbation of gene B
Measurement: gene expression by L1000 assay

Increased expression (249):
MAGEA3, ALDH1A1, VSIG4, MTUS1, CD163, CFI, F13A1, XIC, PTGS2, GLUL, OXA1L, S100A9, CD14, RGCC, S100A8, EFNA1, HSPA1A, PITX1, AREG, C3, TGM2, MS4A4A, EFEMP1, OPHN1, MAGEA12,
CEBPB, TFPI, CDH2, ALDH3A1, EHBP1, ODAM, SDC2, TNFSF10, SLC7A11, PLCB1, HP, F2R, RAMP1, LMO2, FN1, MUC5B, MFAP5, TPD52L1, MAFB, SPRR3, CD99, COL15A1, WFDC2, CP, SLC39A14,
CD200, CXCL1, FRS2, YWHAE, CST3, ELL2, TPM4, F3, GASK1B, PALLD, ADAMTS1, LRIG1, LHFPL2, B3GNT2, CARMIL1, ELF1, COBL, SERPING1, DST, TRIM28, ALOX5AP, PPP1R15A, DHRS3, ACTN2, EMP1,
FCGR2A, BIK, TGFBI, UBR5, TCF12, CSF1R, HMOX1, ITM2A, TPM2, SFRP1, RGS13, TYMS, PKM, PI3, KCNN4, IGFBP6, RDX, CXCL8, FOXO1, SLN, ABCA1, IGFBP2, SORBS1, LRP12, AKR1C2,
CD34, VGLL4, SERPINB3, CMAHP, APOH, PALMD, CAV2, HACD3, HSPB1, FADS3, BCL6, TBC1D31, TNFAIP8, HNRNPH1, PLIN1, DEPTOR, KLHL24, ALDH1A2, EPS8, PLIN3, DDR2, MUC16, CTSZ, FGB, TCN1,
POLR2D, EGR1, KLF4, GSN, GRB14, GABRE, ITGA6, STC1, CAV1, SERPINB2, CXCL3, JUNB, C5AR1, PROM1, PCNA, RARRES1, IRS1, RNASE1, IL1R2, OSMR, CXCL5, HAND2-AS1, AKR1C3, ACTB, IRS2,
PDE4DIP, ADM, PMP22, CEBPA, PLTP, SELENOP, MYL2, KMT5B, KMT2A, GPX3, KCNN3, DCAF10, H2BC12, ZMAT3, MECOM, HSPH1, BTF3P11, CHI3L1, SETD2, LAMP3, LYVE1, MSL1, LAMA4, TNFRSF12A, UAP1,
APOA2, NELL1, SLC7A7, SLC6A6, RB1, UBXN7, PRDX1, FOSB, GMDS, LAMB1, PODXL, ST6GAL1, RERE, GRK5, ID2, PMEPA1, LGR5, TMOD1, GABPB1, ARID1A, DAPK1, KLK11, AK1, DNAJA1, FPGS,
FGF9, MVP, ATF3, CRK, CHSY1, COL4A2, CTSB, SMAD4, TNNC1, SOX17, KHDRBS3, SLPI, ALCAM, USP9X, FCER1G, NRN1, GIMAP4, VCAN, ZEB1, SLC6A14, ELP1, HSPA5, TFF1, VPS13B, FCGRT,
GDF15, MAN2A1, RAF1, SLC1A3, MBD2, SBNO2, AKR1C1, PCSK5, DSP, ELK3, CPD, TMSB15A, DYNLL1, SEMA3A, DENND4C, AXL, ADIPOQ, TACC1, AGR2, DUSP1, GABRP, FZD6, MS4A6A, SCGB2A1

Decreased expression (249):
STK10, CXCL14, CDH1, GPM6B, TARP, WASHC4, CCL5, NPTX2, RPS4Y1, NFATC3, NKG7, HPGD, ADIRF, DHRS2, CEP15, NBL1, SCUBE2, LGALS3, FRZB, DHDDS, TXNDC9, ANXA6, CXCL13, DENND2D, SERPINI1,
PYCARD, SH3YL1, AZGP1, CTBP2, KRT20, CST7, OLFM4, NEFH, ASS1, SST, PCP4, LGALS1, COL11A1, HOPX, CYP4B1, SNAI2, TTC39A, CXCL12, OSBPL8, VCAM1, MYBL1, RCAN1, EGFL6, SDC1, PLIN2,
LAMP5, SPOCK2, MICAL2, CTSK, TEX30, DNAJA3, WFDC1, MLPH, COL2A1, SNAP25, BANK1, GZMA, HLA-DPA1, CD8A, APOBEC3B, GALNT11, UPK1A, CD52, IL2RB, TRAPPC3, ARNT2, CTSW, DEGS1, ARHGEF9, WSB1,
CCND2, CCL4, GALNT3, HAL, GZMK, IFI6, CACNA2D2, ARMCX1, CALML5, AKR7A3, PCSK1N, ACSF2, ZNF562, FBP1, LIPT1, ITM2C, THY1, RAP2A, CDC42EP3, TXNIP, DACH1, KRT19, COL16A1, CLDN3, DCLK1,
PIK3CD, PCK2, TPSAB1, MSMB, MSMO1, SLC26A3, AHSP, DEFA4, LXN, GSTM3, EIF1AY, ID4, COL1A2, PTPRN2, KDM5D, NTRK2, XYLT1, SPINK1, SLC16A6, DNASE1L3, SPINT2, GUCY1A1, SLC38A1, TLCD3A, ICAM2,
CASP1, MACIR, PTGER2, CCL19, SEMA5A, FXYD6, PAK1IP1, PPP2R5E, MTCL1, CRISPLD2, RPL26L1, CBR4, LY75, PRUNE2, PRPF4, FARP1, ACP5, PSMB9, RASGRP2, STK26, PTGDS, CCR7, CDC7, APOBEC3G, NRIP3,
KRT2, HMGN4, CPA3, AKR7A2, KCNS3, JCHAIN, DLK1, ENOPH1, KLRB1, PIP, PAPSS2, MICAL1, UBE2N, FZD1, PRKACB, MYO1F, TBC1D9, KCNJ16, FAM162A, TNFSF13B, PCLO, NFASC, TTC38, LTB, LRRC15,
PHTF2, XCL1, LRRN3, ANK2, PPM1H, ERLIN2, FNBP1, NXN, SOWAHC, RFC5, GZMH, LCE2B, DNMT3B, TCF21, ANAPC13, SCGB2A2, LEFTY1, CAVIN3, ANXA4, PBX3, KRT1, UBE2C, ADD3, KCNE4, DHCR24,
MOK, KLK2, KRT5, PSME1, GMFG, PLXNA2, GOLGA8H, ISG15, NARS2, RAB38, PSMD2, GJA1, GCH1, MBL2, GATM, IL32, CHEK2, CACNA1A, ARG1, BCAS1, ARHGAP15, GGCT, NUP93, LPCAT1, PARP8,
PLAAT4, AP1M2, WIPF1, TRPV2, DSC1, TOMM34, CA4, TSPAN13, NIT2, NEBL, QPCT, MAD1L1, SIRT3, TBX3, NDE1, TOB1, TBCE, MAP7, RETREG2, HLA-DQA1, KIF1A, GPR18, ARHGAP29, KLK3
